Set: BRD-K57080016_selumetinib_MDAMB231_24_h_0.04_um
Species: Homo sapiens
Database: Harmonizome dataset LINCS L1000 CMAP Signatures of Differentially Expressed Genes for Small Molecules
Set type: small molecule perturbation
Association: gene-small molecule associations by differential expression of gene following small molecule perturbation
Measurement: gene expression by L1000 assay

Increased expression (32):
1060P11.3 ABLIM1 ACKR3 ADAMTS1 AKAP12 ARPP19 BHLHE41 CLGN CYB5A DHRS2 DNAJB2 EPAS1 FHL1 FILIP1L KLK6 MAL MID1IP1 MYL9 MYRF NPR1 NXN PALLD PAN2 PDLIM1 PIR
PROM1 PSCA SLC1A4 SLC7A11 TPM1 TPM2 UCP2

Decreased expression (33):
- APLP2 (amyloid beta precursor like protein 2)
- BASP1 (brain abundant membrane attached signal protein 1)
- C4BPA (complement component 4 binding protein alpha)
- CCND1 (cyclin D1)
- CD44 (CD44 molecule (IN blood group))
- CHI3L1 (chitinase 3 like 1)
- CIT (citron rho-interacting serine/threonine kinase)
- CPB1 (carboxypeptidase B1)
- CRLF1 (cytokine receptor like factor 1)
- DNAJC12 (DnaJ heat shock protein family (Hsp40) member C12)
- DUSP4 (dual specificity phosphatase 4)
- DUSP6 (dual specificity phosphatase 6)
- ELF5 (E74 like ETS transcription factor 5)
- EPHA3 (EPH receptor A3)
- ETV1 (ETS variant transcription factor 1)
- FZD1 (frizzled class receptor 1)
- GABRP (gamma-aminobutyric acid type A receptor subunit pi)
- IDO1 (indoleamine 2,3-dioxygenase 1)
- KANK1 (KN motif and ankyrin repeat domains 1)
- MALL (mal, T cell differentiation protein like)
- MGLL (monoglyceride lipase)
- MICAL2 (microtubule associated monooxygenase, calponin and LIM domain containing 2)
- MMP1 (matrix metallopeptidase 1)
- MMP9 (matrix metallopeptidase 9)
- NIBAN1 (niban apoptosis regulator 1)
- NT5E (5'-nucleotidase ecto)
- PLAT (plasminogen activator, tissue type)
- PLAUR (plasminogen activator, urokinase receptor)
- RAD51C (RAD51 paralog C)
- RGS13 (regulator of G protein signaling 13)
- SERPIND1 (serpin family D member 1)
- STC1 (stanniocalcin 1)
- STEAP3 (STEAP3 metalloreductase)
